Organism: Homo sapiens
Source: Enrichr library LINCS L1000 Chem Pert
Set type: genes differentially expressed after treatment with a drug or compound
Resource: https://clue.io/

Up-regulated or higher (116):
- CLEC2B (C-type lectin domain family 2 member B)
- CCND2 (cyclin D2)
- ATF3 (activating transcription factor 3)
- ID2 (inhibitor of DNA binding 2)
- CPS1 (carbamoyl-phosphate synthase 1)
- ID1 (inhibitor of DNA binding 1)
- SERPINF1 (serpin family F member 1)
- PRKAR2B (protein kinase cAMP-dependent type II regulatory subunit beta)
- IGFBP3 (insulin like growth factor binding protein 3)
- NDRG1 (N-myc downstream regulated 1)
- PSPH (phosphoserine phosphatase)
- KRT18 (keratin 18)
- ITM2A (integral membrane protein 2A)
- FYB1 (FYN binding protein 1)
- STC1 (stanniocalcin 1)
- SV2A (synaptic vesicle glycoprotein 2A)
- RGS2 (regulator of G protein signaling 2)
- BCHE (butyrylcholinesterase)
- LYZ (lysozyme)
- PTGS1 (prostaglandin-endoperoxide synthase 1)
- IGFBP7 (insulin like growth factor binding protein 7)
- DHRS2 (dehydrogenase/reductase 2)
- FOXF1 (forkhead box F1)
- TMEM45A (transmembrane protein 45A)
- SCD5 (stearoyl-CoA desaturase 5)
- TFPI2 (tissue factor pathway inhibitor 2)
- EGFR (epidermal growth factor receptor)
- OPHN1 (oligophrenin 1)
- CA11 (carbonic anhydrase 11 (inactive))
- PNMA2 (PNMA family member 2)
- JUNB (JunB proto-oncogene, AP-1 transcription factor subunit)
- IFRD2 (interferon related developmental regulator 2)
- COL6A3 (collagen type VI alpha 3 chain)
- AXL (AXL receptor tyrosine kinase)
- MAOA (monoamine oxidase A)
- DIRAS3 (DIRAS family GTPase 3)
- FOSL1 (FOS like 1, AP-1 transcription factor subunit)
- LDHB (lactate dehydrogenase B)
- GADD45A (growth arrest and DNA damage inducible alpha)
- GPX1 (glutathione peroxidase 1)
- NMU (neuromedin U)
- CD3D (CD3 delta subunit of T-cell receptor complex)
- LIMCH1 (LIM and calponin homology domains 1)
- CSRP2 (cysteine and glycine rich protein 2)
- TIMP3 (TIMP metallopeptidase inhibitor 3)
- SORD (sorbitol dehydrogenase)
- RBP1 (retinol binding protein 1)
- IGFBP2 (insulin like growth factor binding protein 2)
- CDH3 (cadherin 3)
- SDC2 (syndecan 2)
- S100A2 (S100 calcium binding protein A2)
- MT1E (metallothionein 1E)
- WLS (Wnt ligand secretion mediator)
- HLA-C (major histocompatibility complex, class I, C)
- LGMN (legumain)
- CCL20 (C-C motif chemokine ligand 20)
- WASF1 (WASP family member 1)
- GPM6A (glycoprotein M6A)
- FOSB (FosB proto-oncogene, AP-1 transcription factor subunit)
- EMP1 (epithelial membrane protein 1)
- CHN1 (chimerin 1)
- SLC4A4 (solute carrier family 4 member 4)
- C1S (complement C1s)
- COL3A1 (collagen type III alpha 1 chain)
- NR4A1 (nuclear receptor subfamily 4 group A member 1)
- FRY (FRY microtubule binding protein)
- ZDHHC11 (zDHHC palmitoyltransferase 11)
- GCLC (glutamate-cysteine ligase catalytic subunit)
- NUPR1 (nuclear protein 1, transcriptional regulator)
- CXADR (CXADR cell adhesion molecule)
- PRAME (PRAME nuclear receptor transcriptional regulator)
- HBE1 (hemoglobin subunit epsilon 1)
- CKB (creatine kinase B)
- RGS5 (regulator of G protein signaling 5)
- PCOLCE2 (procollagen C-endopeptidase enhancer 2)
- HLA-B (major histocompatibility complex, class I, B)
- SELENOP (selenoprotein P)
- PLAT (plasminogen activator, tissue type)
- HEG1 (heart development protein with EGF like domains 1)
- PERP (p53 apoptosis effector related to PMP22)
- DKK3 (dickkopf Wnt signaling pathway inhibitor 3)
- SCNN1A (sodium channel epithelial 1 subunit alpha)
- MXRA7 (matrix remodeling associated 7)
- RGS1 (regulator of G protein signaling 1)
- CSTA (cystatin A)
- HSD17B11 (hydroxysteroid 17-beta dehydrogenase 11)
- ID4 (inhibitor of DNA binding 4)
- ECM1 (extracellular matrix protein 1)
- H1-2 (H1.2 linker histone, cluster member)
- RAMP1 (receptor activity modifying protein 1)
- TFPI (tissue factor pathway inhibitor)
- CCN1 (cellular communication network factor 1)
- HLA-DQA1 (major histocompatibility complex, class II, DQ alpha 1)
- IER3 (immediate early response 3)
- EGR1 (early growth response 1)
- IFITM3 (interferon induced transmembrane protein 3)
- CD74 (CD74 molecule)
- PLBD1 (phospholipase B domain containing 1)
- CFI (complement factor I)
- TUSC3 (tumor suppressor candidate 3)
- MAGEA3 (MAGE family member A3)
- HLA-DMA (major histocompatibility complex, class II, DM alpha)
- CD44 (CD44 molecule (IN blood group))
- DUSP1 (dual specificity phosphatase 1)
- SLC27A2 (solute carrier family 27 member 2)
- MMP1 (matrix metallopeptidase 1)
- KCNMA1 (potassium calcium-activated channel subfamily M alpha 1)
- ENO2 (enolase 2)
- NR4A2 (nuclear receptor subfamily 4 group A member 2)
- GSTP1 (glutathione S-transferase pi 1)
- SAT1 (spermidine/spermine N1-acetyltransferase 1)
- RNASET2 (ribonuclease T2)
- TBC1D9B (TBC1 domain family member 9B)
- ALDH1A3 (aldehyde dehydrogenase 1 family member A3)
- TSPAN7 (tetraspanin 7)
- ATP6V0E2 (ATPase H+ transporting V0 subunit e2)

Down-regulated or lower (58):
HSPA8, CD40, CXCL14, NET1, PBK, TNFRSF17, CCNA2, MELK, PDZRN3, XBP1, FKBP14, ATMIN, CDCA4, ARMCX2, MAGED1, KLHL21, ZFP36L2, FGFR2, DLK1, VGLL4, IGF1R, ZNF217, AURKA, BASP1, TIMM9,
GREB1, USP7, CD24, CSTF1, MYBL1, IGFBP4, CYP1B1, ADGRG2, TMEM97, RET, ALCAM, TFF1, YTHDF1, JCHAIN, FABP7, SCUBE2, LXN, EAPP, SUV39H1, CCNF, XPO7, DNAJB1, CNOT7, ADO, MED13,
USP22, NPY1R, KRT23, PCM1, HSPH1, MREG, ADNP, NOL11

Gene list: LJP006 MCF7 24H-BMS-345541-10
